Organism: Rattus norvegicus
Source: Enrichr library DrugMatrix
Set type: genes differentially expressed in rat or human cells and tissues after a compound
Resource: https://ntp.niehs.nih.gov/drugmatrix/

Up-regulated or higher (283):
Abcb6, Acly, Acta2, Ada, Adh1c, Adprs, Ak2, Ak3, Akr1a1, Akr1b15, Akr7a3, Alas1, Apoo, Aqp5, Arf4, Arl1, As3mt, Atp2b1, Atp5f1d, Banf1, Bcap31, Bckdhb, Bud31, Bzw1, C18h18orf32,
C1qbp, Ca2, Calm3, Cartpt, Cavin3, Ccdc47, Ccnd2, Cdk11bl1, Cdr2, Cdv3l1, Cela1, Ces1e, Chchd4, Chd4, Cideb, Clcn1, Cldn7, Cnn1, Commd8, Cops6, Cox14, Cpt1a, Creld2, Csrp1, Ctla2a,
Cuta, Cyb5a, Cyp1a1, Cyp51, Dazap1, Depp1, Dgat1, Dgat2, Dynll1, Dyrk2, Ebpl, Eef2, Eif2s1, Eif3g, Eif3h, Eif4a1, Eif4e2, Eln, Enpp3, Eps8l2, Esd, Espn, Etf1, Ethe1, Fabp1,
Fam120a, Fam162a, Fam98a, Fbl, Fcf1, Fh, Fhl1, Fkbp11, Fth1, Fxyd3, Galnt2, Gars1, Ghdc, Ghrl, Golm1, Gpx2, Grik5, Gspt1, H1f0, Hcfc1r1, Hmga2, Hmgn1, Hmox1, Hnrnpf, Hprt1,
Hsd17b2, Id1, Idi1, Ifngr1, Igfbp2, Ilk, Inpp5a, Isyna1, Itpa, Jup, Kcna2, Klf4, Krt7, Lamp1, Laptm4b, Larp4b, Ldha, Ldhal1, Lgals3, Lrpprc, Lypla2, Maf, Manba, Manf, Mavs,
Mcrip2, Mdh2, Me1, Mif, Minpp1, Mob4, Mrpl11, Mrpl16, Mrpl17, Mrpl18, Mrpl42, Mrps14, Mrps9, Msmo1, Msrb1, Mtarc2, Mvd, Myh11, Ndufa10l1, Ndufa3, Ndufa5, Ndufaf8, Ndufb10, Ndufb11, Ndufb5,
Ndufb7, Ndufs7, Nedd4, Nedd8, Nlgn2, Nme1, Nomo1, Npc2, Npm1, Nqo1, Nsa2, Nupr1, Ola1, Pabir1, Papss2, Park7, Pccb, Pdia3, Pdlim1, Pdlim3, Pfdn1, Pgam1, Pgap6, Pgc, Plac8,
Plec, Plet1, Plin3, Plpp2, Pmp22, Polr2i, Ppa1, Ppp1r1b, Prdx1, Prr13, Psma4, Psma6, Psmb3, Psmc1, Psmc4, Ptcd3, Ptgr1, Pttg1ip, Rab24, Rab5if, Rad23b, Rarres2, Rbbp7, Rexo2, RGD1563521,
RGD1564906, RGD1565157, Ripk3, Rnase4, Rnf10, Rnf5, Rpia, Rpl10, Rpl10a, Rpl23, Rpl32, Rps11, Rps15, Rps6, Rrp7a, Rsl1d1, S100a16, Samm50, Sars1, Sc5d, Scamp2, Sctr, Sdcbp, Sec22b, Selenow,
Serp1, Sf3b2, Sf3b3, Sftpd, Slc16a1, Slc16a3, Slc2a2, Slc40a1, Slc44a4, Slc4a4, Slc6a8, Slpi, Smtn, Snrpb, Snw1, Sod2, Sparc, Spcs3, Srrm2, Ssr2, Stmn1, Sult2b1, Supt16h, Swi5, Tagln,
Tagln2, Taldo1, Tardbp, Tars1, Tceal9, Tcp1, Timm13, Tm4sf4, Tmed10, Tmed9, Tmem97, Tns1, Tomm22, Tpm2, Tram1, Trim28, Tsen34, Tspan1, Tspan8, Ttc1, Tubb4b, Uba2, Ucp2, Ufsp2, Ugdh,
Uqcrh, Usp5, Vdac2, Vdac3, Wbp2, Wdr83os, Wfdc2, Ywhah

Down-regulated or lower (317):
Adora3 Apeh Pfdn5 Pck1 Mapk6 Ugt2b15 Calm2 Rab11b Tacr1 Psmb10 Cd74 Dhrs11 Macroh2a1 Adtrp Ypel3 LOC679725 Eif2s2 Ciao2a Pbld1 Slc12a2 Tprg1l Fgfr2 Bsg Cdc50a Rhoa
LOC494529 Maob Slc25a36 Cycs Timm10 Acp5 Hpgd Use1 Ndrg1 Atp5mc1 Oxsr1 Tmem205 Cisd3 Hopx Dhrs7 C17h6orf62-ps1 Vrk3 Mal2 Fbxl3 Slco2b1 Cnppd1 Cox7b Plekhf1 Erlin1 Rpl39
Rbm39 Ibsp Rnf128 Rack1 Btbd1 Cul3 Trim2 Tmem223 Fgf9 Guk1 Cops4 Irf7 Slc25a45 Ccni Cyp3a18 Stap2 Slc46a1 LOC685548 Adnp2 LOC100910973 Igfbp3 Inhbe Lad1 Prelid1 Zfp36l1
RT1-Da Gdi2 Vps29 Lyz2 Selenof Ran C1qc Klc4 Clpx Ubl3 Pde6d P4hb Sert1 Ivns1abp Camk2n1 Epcam Ripk1 Sephs2 Pef1 Dlg1 Rnf114 Sar1b RT1-DMa Ccdc12 Acaa1b
Ppp1cc Cggbp1 Septin4 Mat2b Canx Mrps5 Cyp17a1 Mrfap1 Calml4 Ndufb8 Rbis Mrpl15 Pklr Cs UGT1A6 Bmal1 Cdh1 Eif5 Dcn Dek Psmb4 Aadac Tmem50a Tyrobp Thada
Tmed7 Atg16l1 Pnrc2 Ltbp4 Hrg Tmem183a Cd36 Rps8 Prap1 Glod5 Dpp4 Arf5 Abhd14b Mpc1 Ccl2 Cyp3a9 Ube2b Tpt1 Coxfa4l3 Nptxr Mrps23 Diaph1 Nubp1 Dync1i2 Sypl1
Mgat2 Si Ccdc126 C1qb Apoa1 Srsf11 Pitpnb Zg16 Map4k3 G3bp2 Acadl Lsm5 Irf1 Rps10 Cept1 Tspan3 Rab6a Otc Ccl5 Slc25a3 Myh9 Cubn Slc35b3 Dnpep Sh3bgrl3
Stk10 Pcbp1 Hacd2 Uso1 Ephx2 Retsat Tmlhe Bri3 Enpep Alb Pecr Sdhd Tmem256 Akr1c14 Abcb10 Siral2 Cdc42bpb LOC366772 Aldh18a1 Suclg1 Fcgrt Ltap1 Acaa2 Oas1k Itm2c
Popdc2 Atp6v0b Cgref1 Txnip Dsp Muc2 Cope Pgk1 Rps3a Txn1 Khk Cd48 Cdh17 Rnh1 Hspe1 Cdhr5 RGD1561181 Gpr26 Pdcd6ip Gstp1 Atp1b1 Cnot8 Ap1s2 Cxcl12 Dram2
Kiaa1191 Idh3g Psme1 Atp5po Ythdf3 Colec12 Btf3 Pias1 Muc13 Macrod1 Amigo3 Slc15a1 Urod Atp5mc3 Zfp707l1 Bst1 Hnrnpa1 Rhoc Rpl12 Hspa8 Bpnt1 Txndc12 Dpyd Dnase1l3 Wdfy1
Mrpl9 Scarb1 Psmb7 Tmem41a Abhd6 Cib1 Selenop Ugp2 Ly86 Rpsa Gchfr Acss2 Pkig Gk Plcg1 Mrps35 Tmpo Sparcl1 Id3 Txndc15 Ube2j2 Upp1 Comt Crb3 Arhgap18
Tep1 RT1-DMb Aldh3a2 Brk1 Tbca Gnb1 Naaa Tnc Hnrnpm Rps17 Cdipt Gbe1 Vmp1 Rnf7 Tmod3 Lgals3bp Ifit1 Dstn Hrk Gzma Pisd Pnpla2 Ctss Mmp2 Mrps33
Sft2d1 Hspa5 C1qa Pts Ankrd13c Tmem86a Brox Rhog Fam98b Vim Ap1ar Rpp14 Ei24 Auh Prpsap2 Maf1 S100a13

Gene list: Azasetron-580 mg/kg in CMC-Rat-Intestine-3d
